Organism: Rattus norvegicus
Source: Enrichr library DrugMatrix
Set type: genes differentially expressed in rat or human cells and tissues after a compound
Resource: https://ntp.niehs.nih.gov/drugmatrix/

Up-regulated or higher (371):
Abcf1, Abhd17c, Acaa2, Acsl4, Acta1, Acta2, Adss2, Ak2, Akr1a1, Alb, Ankrd13c, Anxa5, Ap2m1, Ap3m1, Apoa2, Arfrp1, Arih1, Arl2bp, Arl8b, Atf3, Atg101, Atp1b3, Atp5f1d, Atp5mc1, Atp5mc2,
Atp5pb, Atp5po, Atp6ap2, Atp6v0b, Atp6v1c1, Atp6v1f, Atp6v1h, Azgp1, Bag3, Bax, Bex3, Bri3, Btf3, Btg3, Bud23, Bzw1, C1qbp, Ca3, Cad, Calm2, Canx, Carhsp1, Casp4, Cav1, Cavin3,
Ccl2, Ccn2, Ccng1, Cd14, Cd63, Cdc42, Cdc50a, Cdipt, Cdr2, Chordc1, Ciapin1, Cisd1, Cisd3, Clta, Clu, Cnn1, Cnn2, Cnn3, Cnppd1, Coa5, Col4a1, Col4a5, Commd8, Coq8b, Cox5a,
Cox6a2, Cox7b, Cr1l, Creld2, Csgalnact2, Cstb, Ctsd, Ctsl, Cuta, Cxcl1, Cyb5b, Cybc1, Cycs, Cyp1a1, Cyp51, Ddx39a, Ddx50, Decr1, Degs1, Dennd5a, Dlat, Dnttip2, Dot1l, Dpm2, Dsp,
Dstn, Dusp2, Dynll1, Echdc2, Eef1g, Eif2s1, Eif2s2, Eif3g, Eif4e2, Eif4ebp1, Eif5, Epcam, Ephx1, Ephx2, Esam, Exosc4, Fam120a, Fam216a, Fam98a, Fasn, Fat1, Fbxl5, Fermt2, Fetub, Fez2,
Fhl2, Fkbp11, Fkbp1a, Fnbp4, Gadd45a, Gars1, Gbe1, Glmp, Gpm6a, Gpnmb, Gpx2, Grpel1, Gspt1, Gsta2, Gstp1, Gtpbp2, Guk1, Gusb, Hadhb, Hbs1l, Herpud1, Higd2a, Hnrnpa1, Hprt1, Hspa5,
Hspb8, Hspe1, Hypk, Ifrd1, Isyna1, Itih3, Itm2c, Itpa, Jagn1, Jpt2, Jtb, Kansl2, Kcna2, Kdelr2, Klc1, Pnp, Kmt5c, Lamtor1, Ldha, Lgals3, LOC120101643, Lrrc42, Lsm5, Lyar, Lypla2,
Macroh2a1, Maml3, Manf, Maob, Map2k1, Mapk6, Mat2b, Mdh2, Mgmt, Mrpl17, Mrpl28, Mrpl53, Mrps18b, Mrps30, Mrps7, Mtarc2, Ndel1, Ndufb11, Ndufb8, Nedd8, Nek9, Nfyc, Ninj1, Nipsnap1, Nme1,
Nme2, Nop58, Nqo1, Nr0b2, Nsmce1, Nsun2, Nupr1, Odc1, Orm1, Osbpl9, Oser1, Ovca2, P4hb, Papss2, Pawr, Pdia3, Pdia4, Pdrg1, Pecr, Pfdn1, Pfdn5, Pgam1, Pgap6, Pgk1, Pigu,
Pitpnb, Pkp2, Plaat3, Plekhb2, Pmm2, Pmvk, Pnpla2, Polr1h, Polr2g, Ppa1, Ppif, Ppp1ca, Ppp2cb, Ppp2r1b, Prdx1, Prdx2, Prkar1a, Prps1, Psma2, Psma6, Psmb2, Psmb4, Psmc1, Psmc5, Psmd2,
Psme3, Psmg1, Ptpn11, Pts, Pttg1ip, Puf60, Pum3, Rab11b, Rab5if, Rack1, Rad23b, Ran, Rbm10, Rbm17, Rbm8a, Rbpms, Rbpms2, Reep6, RGD1561181, RGD1565157, Rheb, Rhog, Rin2, Rmi1, Rnasek,
Rnps1, Rpl10, Rpl12, Rpl21, Rpl29, Rpl32, Rps10, Rps11, Rps17, Rps3a, Rps5, Rps8, Rraga, Rrp7a, S100a10, S100a16, Sars1, Scp2, Sdf2l1, Sec11a, Sec11c, Sec22b, Serp1, Serpina10, Shmt2,
Sigmar1, Skic8, Slc19a1, Slc25a3, Slc31a2, Slc38a2, Slc3a2, Sms, Snapin, Sncg, Snrpel1, Sod1, Spcs3, Spns1, Sqor, Ssr2, Stip1, Stk10, Stmp1, Sub1, Tagln, Taldo1, Tbca, Tceal9, Tes,
Tgif1, Tgm2, Timcc, Timm23, Timm8a1, Tmbim6, Tmed10, Tmed2, Tmem222, Tmem248, Tmem43, Tmem50a, Tmem9b, Tnfrsf12a, Tpd52l2, Tpm4, Tprg1l, Tpt1, Trir, Trnt1, Tsc22d1, Tspan12, Tspan31, Ttc1, Tuba1b,
Tubb4b, Txndc12, Ube2f, Ube2j2, Ube2z, UGT1A6, Urm1, Use1, Uso1, Usp14, Vdac2, Vkorc1, Vps29, Wdr1, Wdr36, Xylb, Yipf5, Yrdc, Ywhag, Zfp36l1, Zwint

Down-regulated or lower (229):
Khk, Pon1, Ppfibp1, Glod5, Rps15, Col18a1, F10, Dnpep, Pabir1, Plg, Csde1, Baat, Lurap1l, Cpb2, A2m, Stk38, Plpp3, Cops6, Park7, F5, Farsb, Cyp2c6, Gclc, Lamtor2, Psme1,
Adora1, Brox, Psmb7, Sft2d2, Top1, Txn1, Rps20, Nf1, Mxd4, Eif3a, Pkdcc, Grhpr, Ccnt2, Itih4, Asgr1, Anpep, Gstt3, Ywhah, Mpnd, Tmed9, Pgap2, Nrep, Gldc, Sf3b2, Hmga2,
Mterf4, P2rx7, Kdelr1, Fam162a, Palm2akap2, Psme2, Dis3l, Irf7, Rnaset2, Selenbp1, Srd5a1, Ddx24, Rpl6, Mpp1, Adam15, C9, Apoa1, Dus1l, Esd, Vtn, Serpina3c, Ugp2, Sox4, Gypc, Spp2,
Gc, Mrpl16, Creg1, Selenow, Cdh1, Stard10, Gda, Wsb2, Tcp1, Pah, Sod2, Serpina3n, Cpd, Gask1b, Psmc2, Cp, Alcam, Stat3, Tcea3, Nlgn2, Apoe, Ddi2, Wfdc2, Armc10, Rhoc,
Tmem256, Ddx6, Lamp2, Nfib, Hrg, Havcr1, Urah, Vmp1, Stap2, Resf1, Tmem223, Sdhd, Mtdh, Map3k12, Ppp3ca, Slc38a4, Ldhal1, Ptpn21, Znrf1, Churc1, Poglut1, Mbd3, Acadm, Cnp, Ak3,
Adora3, Tmem205, Srsf11, Rpl23, Ahcy, Ube2g2, Ptgr1, RGD1564906, Ybx1, Fth1, Atp5mc3, Lsr, C4bpa, Pyroxd2, C3, Srm, Rarres2, Cideb, Babam2, Pgrmc1, Cxcl9, Hnrnpm, Enpp3, Kdm5b, Dcakd,
Plbd2, Tmem128, Psmb10, Rpl39, Psma4, Sdhb, Btbd2, Apoc1, Tars1, Snw1, Rnase4, Adtrp, Nap1l4, Slc22a18, Lcn2, Dnase2b, Sorbs2, Lhpp, Pigr, Tsc22d4, Hao2, Nt5e, Serping1, Sptbn1, Dusp3,
Tmem183a, Tubb5, Smpd1, Cpne3, Tagln2, Trio, Comt, Pccb, LOC100910973, Mif, Ubl3, Klf6, Glul, C13h1orf115, Pcbp1, Nipsnap3a, Mgat3, Hp, Ugdh, Rbp1, Abcb11, Vegfa, Ube2e2, Bsg, Tacr1,
Akr7a3, Cyp2c22, Cxxc5, Srrm2, Anp32a, Wbp1l, Arhgef7, Enpp1, Selenop, Rbbp7, C5h1orf174, Slc40a1, Reln, Selenof, Stx4, Slc4a4, Cyp1a2, Papola, Sert1, Arl6ip5, Tmem176a, Prelid1, Cfi, Rnf10, Insig2,
Tmod3, Ckap5, Nudt21, Popdc2

Gene list: 1-Naphthyl Isothiocyanate-166.67 uM in DMSO-Rat-Primary rat hepatocytes-1d
